# CPC006 LOVO 6H-cay10594-20.0

Organism: Homo sapiens
Source: Enrichr library LINCS L1000 Chem Pert
Set type: genes differentially expressed after treatment with a drug or compound
Resource: https://clue.io/

Up-regulated or higher (158):
AAGAB, AAK1, ABL1, ABR, ACP1, ACTN2, ADCY9, ADH1B, ADH5, AFF1, AGGF1, AGPAT1, AK2, AKR1C1, AKR1C2, ALDH18A1, ALOX5AP, AP3S2, APEH, APIP, APOC4, APOOL, ARHGAP28, ARHGEF3, ARID3B,
ASGR2, ASMT, ATAD2, ATG5, ATP11B, ATP2A3, ATP5PF, BATF, BRCA2, BRD3OS, BUB1, C1orf56, C2CD5, C5, CA12, CACYBP, CALM1, CASP10, CBFA2T2, CCDC144A, CCL25, CDHR1, CDKL1, CEP76, CFLAR,
CHEK1, CHRDL1, CHST5, CLN5, CLPX, CNTN1, COPS7A, COQ8A, CORIN, CPD, CRTAP, CXCL10, CXCL11, CXCR5, CYP3A43, CZIB, DCUN1D4, DEFB1, DHX9, DIO3, DLGAP4, DNMT3L, DPF2, DR1, DSG2,
DYNC1LI2, EDEM3, ENSA, ENTPD1, EPN2, EXT1, FBXO41, FBXO9, FDFT1, FRMPD1, FRS3, FSCN1, GADD45A, GAR1, GCFC2, GDI2, GM2A, GNB5, GOLGA2, GYG1, HAX1, HBB, HBEGF, HCG4B, HDAC5,
HLA-B, HLF, HSD17B11, IFNA2, INF2, ING1, INHBE, IQCH, ISYNA1, ITGA2, ITGA8, ITGB4, JUN, LOX, LSM14A, MARS1, MCOLN1, MOG, NAXD, NFIB, NOTCH1, NPM1, NPRL3, NPY, NRIP2,
NRIP3, PDLIM1, PGGHG, PLS1, POLD4, POLE2, PPIB, PPIC, PPID, PPP2R5D, PRKAG2, PTK2B, PTPN13, PTPN22, RADX, RBM15B, RETREG2, RPA2, SSBP2, ST8SIA2, STX1A, SYT1, SYT11, TCERG1, TERF2IP,
TIGAR, TM4SF4, TMEM39B, TPM1, WDR7, XK, YJU2, ZNF821

Down-regulated or lower (49):
- MTCL1 (microtubule crosslinking factor 1)
- ABHD2 (abhydrolase domain containing 2, acylglycerol lipase)
- PAK6 (p21 (RAC1) activated kinase 6)
- RAB11FIP2 (RAB11 family interacting protein 2)
- DPY19L2P2 (DPY19L2 pseudogene 2)
- POLR1HASP (POLR1H antisense, pseudogene)
- CREB3L1 (cAMP responsive element binding protein 3 like 1)
- ADRA1A (adrenoceptor alpha 1A)
- C19orf53 (chromosome 19 open reading frame 53)
- ATP9B (ATPase phospholipid transporting 9B)
- PPWD1 (peptidylprolyl isomerase domain and WD repeat containing 1)
- KCNJ12 (potassium inwardly rectifying channel subfamily J member 12)
- ADM (adrenomedullin)
- ADCK2 (aarF domain containing kinase 2)
- ATG9A (autophagy related 9A)
- CDT1 (chromatin licensing and DNA replication factor 1)
- NTRK2 (neurotrophic receptor tyrosine kinase 2)
- IL16 (interleukin 16)
- ZNF84 (zinc finger protein 84)
- ZNF93 (zinc finger protein 93)
- SLC27A3 (solute carrier family 27 member 3)
- AKTIP (AKT interacting protein)
- ITGB3 (integrin subunit beta 3)
- ZRSR2 (zinc finger CCCH-type, RNA binding motif and serine/arginine rich 2)
- ZNF839 (zinc finger protein 839)
- KNOP1 (lysine rich nucleolar protein 1)
- ZPBP (zona pellucida binding protein)
- CHRNB3 (cholinergic receptor nicotinic beta 3 subunit)
- ZP2 (zona pellucida glycoprotein 2)
- NIPSNAP1 (nipsnap homolog 1)
- LHX1 (LIM homeobox 1)
- ACYP2 (acylphosphatase 2)
- ASGR1 (asialoglycoprotein receptor 1)
- ZSCAN12 (zinc finger and SCAN domain containing 12)
- ZNHIT1 (zinc finger HIT-type containing 1)
- EPS15 (epidermal growth factor receptor pathway substrate 15)
- AP1M2 (adaptor related protein complex 1 subunit mu 2)
- CD47 (CD47 molecule)
- TFDP1 (transcription factor Dp-1)
- NUMA1 (nuclear mitotic apparatus protein 1)
- ZSCAN16 (zinc finger and SCAN domain containing 16)
- CTSS (cathepsin S)
- BRAP (BRCA1 associated protein)
- APOA1 (apolipoprotein A1)
- ZZEF1 (zinc finger ZZ-type and EF-hand domain containing 1)
- ANGPTL4 (angiopoietin like 4)
- ZYX (zyxin)
- THRA (thyroid hormone receptor alpha)
- ZNRF4 (zinc and ring finger 4)
